CPC019 A549 24H-BRD-K67870070-10.0
Homo sapiens, Enrichr library LINCS L1000 Chem Pert

Set type: genes differentially expressed after treatment with a drug or compound
Resource: https://clue.io/

Up-regulated or higher (85):
AAGAB, ACAA2, AGPAT1, AKR1B1, ALOX5AP, ANGPT2, AP1S1, ARHGEF10, ARSD, ASMTL, ATF7IP, ATP6V0A1, ATP6V0C, BAP1, BAZ2A, BCL6, BCL7C, BCLAF1, BCS1L, BMP3, BOP1, BRD3OS, BTD, CCDC25, CCHCR1,
CCND2, CD44, CDC14A, CDK10, CDV3, CEP76, CHRNG, COPZ1, COPZ2, CRBN, DCAF11, DCAF6, DLEC1, DOK5, FAM149B1, GABBR2, GPATCH1, HADHA, HEMK1, HLA-DRB6, HTR5A, IKZF1, INVS, JPT2, KDM4B,
KIDINS220, KRT19P2, LIMK2, LMO4, LSM7, MAP2K2, MAP4K5, MARS1, MEIS3P1, MT1G, MTMR7, MYLK, NALF1, NBR1, NCR3, NOX1, NPAS2, NPC1, NPHS1, NPRL3, NRF1, P2RY2, PLEKHM1, PPP1R9A, PRPF18,
SH3BP5, TCF3, THRA, TMT1A, TNFRSF11B, TNPO2, TRAM2, ULK2, VIPAS39, XBP1

Down-regulated or lower (67):
- ABCC3 (ATP binding cassette subfamily C member 3)
- ABRAXAS2 (abraxas 2, BRISC complex subunit)
- ADAMTS7 (ADAM metallopeptidase with thrombospondin type 1 motif 7)
- ARTN (artemin)
- B3GALT1 (beta-1,3-galactosyltransferase 1)
- BBLN (bublin coiled coil protein)
- BCAT2 (branched chain amino acid transaminase 2)
- BLK (BLK proto-oncogene, Src family tyrosine kinase)
- BMP8A (bone morphogenetic protein 8a)
- BNC2 (basonuclin zinc finger protein 2)
- CASKIN2 (CASK interacting protein 2)
- CASP10 (caspase 10)
- CCDC144A (coiled-coil domain containing 144A)
- CCDC15 (coiled-coil domain containing 15)
- CCDC92 (coiled-coil domain containing 92)
- CCL5 (C-C motif chemokine ligand 5)
- CD81 (CD81 molecule)
- CLEC5A (C-type lectin domain containing 5A)
- CLN3 (CLN3 lysosomal/endosomal transmembrane protein, battenin)
- CLOCK (clock circadian regulator)
- COPS8 (COP9 signalosome subunit 8)
- CORO1A (coronin 1A)
- CRB1 (crumbs cell polarity complex component 1)
- DUSP3 (dual specificity phosphatase 3)
- EGFR (epidermal growth factor receptor)
- EHD1 (EH domain containing 1)
- EHMT1 (euchromatic histone lysine methyltransferase 1)
- EP300 (EP300 lysine acetyltransferase)
- ERG (ETS transcription factor ERG)
- ERGIC3 (ERGIC and golgi 3)
- EXOC7 (exocyst complex component 7)
- FMO2 (flavin containing dimethylaniline monoxygenase 2)
- GABRA4 (gamma-aminobutyric acid type A receptor subunit alpha4)
- GAPDH (glyceraldehyde-3-phosphate dehydrogenase)
- GAR1 (GAR1 ribonucleoprotein)
- GMNN (geminin DNA replication inhibitor)
- HIP1R (huntingtin interacting protein 1 related)
- HIPK1 (homeodomain interacting protein kinase 1)
- IGFBP1 (insulin like growth factor binding protein 1)
- IGFBP2 (insulin like growth factor binding protein 2)
- IPO13 (importin 13)
- KIF14 (kinesin family member 14)
- LAMA3 (laminin subunit alpha 3)
- LRRC41 (leucine rich repeat containing 41)
- LSR (lipolysis stimulated lipoprotein receptor)
- MELK (maternal embryonic leucine zipper kinase)
- MTCL1 (microtubule crosslinking factor 1)
- MYL9 (myosin light chain 9)
- PLS1 (plastin 1)
- PLSCR1 (phospholipid scramblase 1)
- PSORS1C2 (psoriasis susceptibility 1 candidate 2)
- PTPRK (protein tyrosine phosphatase receptor type K)
- PXDC1 (PX domain containing 1)
- RAB31 (RAB31, member RAS oncogene family)
- RECK (reversion inducing cysteine rich protein with kazal motifs)
- RPL39L (ribosomal protein L39 like)
- RPP38 (ribonuclease P/MRP subunit p38)
- RRP8 (ribosomal RNA processing 8)
- SHB (SH2 domain containing adaptor protein B)
- SLC1A4 (solute carrier family 1 member 4)
- SYPL1 (synaptophysin like 1)
- TM9SF3 (transmembrane 9 superfamily member 3)
- TP53BP2 (tumor protein p53 binding protein 2)
- TPD52L2 (TPD52 like 2)
- USP14 (ubiquitin specific peptidase 14)
- ZNF586 (zinc finger protein 586)
- ZWINT (ZW10 interacting kinetochore protein)
